Organism: Homo sapiens
Source: Enrichr library LINCS L1000 Chem Pert
Set type: genes differentially expressed after treatment with a drug or compound
Resource: https://clue.io/

Up-regulated or higher (157):
AP3S2, FKSG49, PRAMEF11, FZR1, UBQLN2, RBM15B, LAMA2, NRIP2, HUNK, IL16, MNAT1, ETV5, MBNL1, FAM13B, ITGB3BP, GNAT1, H4C1, ADCYAP1, ADH5, DSG1, CCL25, CPD, CHRM3, PTK2B, FAM234B,
RNF34, CFH, KRT5, FBXL12, CLN5, CEP83, ITGA5, ITGA2B, FOXG1, CCDC144A, COPS7A, CA4, ENDOU, KIF5C, HDAC6, DCAF10, APEH, AKR1B1, GRID2, SYNGR3, CDHR1, OXSR1, BBLN, UBE2C, CELSR3,
DNMT3L, GREM2, PLS1, SMC1A, CACNG4, MLNR, CACNA2D3, BTN3A2, SGF29, CCDC9, ITGA10, NPM1, ANP32A, IGHM, NPBWR2, ABRAXAS2, PRKAG2, EPN2, C5, TCP10L3, DPM2, HPRT1, FOXRED2, GTF2F1, CTF1,
PTP4A2, CYP2J2, ADAM23, XPNPEP2, PKP3, TJAP1, CBLL1, EPS8, DCLK1, NR0B2, CDH3, GTSE1, CREBL2, DSE, FSCN1, ATP11B, COQ8B, MPIG6B, FBN1, CD40, HCRTR2, ITGB4, GAR1, KCNS1, CAPG,
ITGA6, HUS1, FBXO9, INVS, AP2S1, ABCB6, CDK1, AKR1C2, IAPP, ITFG2, CHEK1, HEMK1, EPOR, MACF1, DGLUCY, GYS1, AKAP13, ERLIN1, CYP1A2, POLE2, BDH2, WASHC3, RTN3, CGGBP1, ARID5A,
PMP22, CPA4, ACTL7A, NR0B1, NRIP3, VWA7, TMEM39B, APOE, ESR2, CCDC15, DNAH9, CSHL1, PRPH, GCM2, ACP1, ATP6V1E1, ASRGL1, ADCY2, ARHGEF3, LILRB3, DKFZP434A062, UNC93B1, CNKSR1, MVB12B, TRMO,
TAX1BP1, BCL7B, EZH1, TPM1, CEP76, CCDC51, ABCA4

Down-regulated or lower (200):
AAGAB, ABCE1, ACAA2, ACAD8, ACSBG1, ADAP2, ADCK2, ADGRE3, AICDA, AIMP2, AJAP1, AKT1, ALPL, ANAPC5, ANKRA2, AP1M2, AP1S1, ARHGAP33, ARHGAP35, ARID5B, ASIC2, ATP5PB, ATP6V0A1, ATP6V0E1, ATP6V1C1,
ATP6V1D, AXIN1, BABAM2, BAD, BCLAF1, BLCAP, BLVRA, BOP1, C11orf71, C14orf93, C6orf62, CA12, CACNA1I, CACNG4, CACNG5, CADM4, CALHM2, CALR, CAND1, CAND2, CAPN6, CAPRIN2, CARTPT, CBFA2T2, CCDC59,
CCL18, CCL5, CCNC, CCSER2, CD164, CD36, CD40, CD7, CDC25A, CDC5L, CDK10, CDK2, CDKL3, CDKN2D, CELSR3, CEP135, CHIC2, CHML, CHRDL1, CHRNA4, CIAPIN1, CIZ1, CLEC7A, CLTA, CLTCL1,
CNOT4, COL10A1, COPE, COPZ1, COPZ2, COX7C, CPA2, CPNE6, CR2, CRYBB1, CSPG4, CTDP1, CTDSP1, DAG1, DAXX, DIMT1, DKC1, DNAH6, DNAJC1, DNAJC22, DNAJC9, DPYD, DRD1, DSG2, DUSP22,
EEA1, EEF1D, EGFR, EIF4G3, EIF5A, ELAC2, ELAVL4, EMC9, ERBB2, ESRRA, ETV5, F11R, FDFT1, FERMT2, FLAD1, GGA1, GM2A, GNB5, GPR88, GPRASP3, GSTM1, GULP1, HBB, HDGFL3, HEBP1,
HLA-DMA, HLA-DOA, HLF, HLTF, HNF4A, HROB, HSD17B12, HTR5A, ID4, IDH3G, IHH, IKBKB, IL1R1, ITIH4, KIAA0753, KLHL22, KNL1, LAMB4, LILRB3, MAPKAPK2, MTFR1, MYO10, N4BP2L2-IT2, NALF2, NOP14-AS1,
NOS2, NOTCH1, NPEPL1, NQO1, NQO2, NR2E3, NR3C1, NRP1, NTRK2, NUP133, OR10J1, OXCT1, PIGF, PIK3C2B, PIK3R3, POP4, PPAN, PPWD1, PRCP, PSME1, PVR, PXN, RAC2, RECK, REEP4,
RPA1, RPN1, RREB1, SGCB, SLC5A6, SNHG32, SOX11, SPAG7, SPINK2, SPP1, STAT5B, STK10, TGFB1, TGFBR2, TIPARP, TM9SF2, TMED10, TMEM230, TP53BP1, TSC22D3, UFM1, USP22, XBP1, ZNF91, ZSCAN18

Set: CPC001 HA1E 24H-ag 592-10.0
